Organism: Homo sapiens
Source: Harmonizome dataset Tahoe Therapeutics Tahoe 100M Perturbation Atlas
Set type: drug perturbation
Association: gene-drug perturbation associations by differential expression of gene following drug perturbation
Measurement: gene expression by RNA-seq

Increased expression (100):
- LOX (lysyl oxidase)
- TNS3 (tensin 3)
- MDM2 (MDM2 proto-oncogene)
- TSC22D3 (TSC22 domain family member 3)
- FTH1 (ferritin heavy chain 1)
- SLC7A2 (solute carrier family 7 member 2)
- MT1X (metallothionein 1X)
- HIPK2 (homeodomain interacting protein kinase 2)
- FAM13A (family with sequence similarity 13 member A)
- MT2A (metallothionein 2A)
- RBMS3 (RNA binding motif single stranded interacting protein 3)
- FNDC3B (fibronectin type III domain containing 3B)
- ERRFI1 (ERBB receptor feedback inhibitor 1)
- GBE1 (1,4-alpha-glucan branching enzyme 1)
- MBNL1 (muscleblind like splicing regulator 1)
- FKBP5 (FKBP prolyl isomerase 5)
- JAK1 (Janus kinase 1)
- NAMPT (nicotinamide phosphoribosyltransferase)
- PHF21A (PHD finger protein 21A)
- ELMO1 (engulfment and cell motility 1)
- ANKRD17 (ankyrin repeat domain 17)
- PRELID2 (PRELI domain containing 2)
- ZCCHC7 (zinc finger CCHC-type containing 7)
- SH3RF3 (SH3 domain containing ring finger 3)
- NNMT (nicotinamide N-methyltransferase)
- RERE (arginine-glutamic acid dipeptide repeats)
- SSBP2 (single stranded DNA binding protein 2)
- ELL2 (elongation factor for RNA polymerase II 2)
- MBOAT2 (membrane bound glycerophospholipid O-acyltransferase 2)
- DNAH5 (dynein axonemal heavy chain 5)
- OGA (O-GlcNAcase)
- DNER (delta/notch like EGF repeat containing)
- SNX13 (sorting nexin 13)
- SOD2 (superoxide dismutase 2)
- PCNX1 (pecanex 1)
- TUT4 (terminal uridylyl transferase 4)
- HIP1 (huntingtin interacting protein 1)
- PIK3C2A (phosphatidylinositol-4-phosphate 3-kinase catalytic subunit type 2 alpha)
- ZBTB38 (zinc finger and BTB domain containing 38)
- USP47 (ubiquitin specific peptidase 47)
- COPA (coat protein complex I subunit alpha)
- SLC39A14 (solute carrier family 39 member 14)
- HSP90AB1 (heat shock protein 90 alpha family class B member 1)
- HIF1A (hypoxia inducible factor 1 subunit alpha)
- ABLIM3 (actin binding LIM protein family member 3)
- ESYT2 (extended synaptotagmin 2)
- PHF3 (PHD finger protein 3)
- CHD1 (chromodomain helicase DNA binding protein 1)
- AHNAK (AHNAK nucleoprotein)
- LPP (LIM domain containing preferred translocation partner in lipoma)
- CCDC102B (coiled-coil domain containing 102B)
- PCBP3 (poly(rC) binding protein 3)
- PTPRN2 (protein tyrosine phosphatase receptor type N2)
- ZMYND8 (zinc finger MYND-type containing 8)
- AVL9 (AVL9 cell migration associated)
- PTCHD4 (patched domain containing 4)
- ADARB1 (adenosine deaminase RNA specific B1)
- DHX36 (DEAH-box helicase 36)
- NEDD4 (NEDD4 E3 ubiquitin protein ligase)
- HOMER2 (homer scaffold protein 2)
- PTPN12 (protein tyrosine phosphatase non-receptor type 12)
- UMAD1 (UBAP1-MVB12-associated (UMA) domain containing 1)
- SLC19A2 (solute carrier family 19 member 2)
- KLF9 (KLF transcription factor 9)
- EIF2AK3 (eukaryotic translation initiation factor 2 alpha kinase 3)
- COL6A3 (collagen type VI alpha 3 chain)
- ANKRD28 (ankyrin repeat domain 28)
- FGD4 (FYVE, RhoGEF and PH domain containing 4)
- ZEB2 (zinc finger E-box binding homeobox 2)
- RBM39 (RNA binding motif protein 39)
- METTL15 (methyltransferase 15, mitochondrial 12S rRNA N4-cytidine)
- CANX (calnexin)
- HNRNPA2B1 (heterogeneous nuclear ribonucleoprotein A2/B1)
- SCFD2 (sec1 family domain containing 2)
- GFPT1 (glutamine--fructose-6-phosphate transaminase 1)
- PID1 (phosphotyrosine interaction domain containing 1)
- PDZD2 (PDZ domain containing 2)
- CD109 (CD109 molecule)
- CDK13 (cyclin dependent kinase 13)
- CHIC2 (cysteine rich hydrophobic domain 2)
- BCL6 (BCL6 transcription repressor)
- COG5 (component of oligomeric golgi complex 5)
- TAF1 (TATA-box binding protein associated factor 1)
- IRS2 (insulin receptor substrate 2)
- ZNF451 (zinc finger protein 451)
- RARS1 (arginyl-tRNA synthetase 1)
- BIRC6 (baculoviral IAP repeat containing 6)
- IMMP2L (inner mitochondrial membrane peptidase subunit 2)
- PTPN1 (protein tyrosine phosphatase non-receptor type 1)
- MON2 (MON2 regulator of endosome-to-Golgi trafficking)
- PTPRJ (protein tyrosine phosphatase receptor type J)
- FBXW7 (F-box and WD repeat domain containing 7)
- LAMB1 (laminin subunit beta 1)
- TOP1 (DNA topoisomerase I)
- ZFAND3 (zinc finger AN1-type containing 3)
- MMAB (metabolism of cobalamin associated B)
- B4GALT1 (beta-1,4-galactosyltransferase 1)
- UGP2 (UDP-glucose pyrophosphorylase 2)
- HELZ (helicase with zinc finger)
- COPB1 (coat protein complex I subunit beta 1)

Decreased expression (100):
- GAPDH (glyceraldehyde-3-phosphate dehydrogenase)
- IGFBP3 (insulin like growth factor binding protein 3)
- VIM (vimentin)
- NALF1 (NALCN channel auxiliary factor 1)
- TMSB10 (thymosin beta 10)
- CD44 (CD44 molecule (IN blood group))
- FTL (ferritin light chain)
- ASPH (aspartate beta-hydroxylase)
- CXCL8 (C-X-C motif chemokine ligand 8)
- NDRG1 (N-myc downstream regulated 1)
- HSP90B1 (heat shock protein 90 beta family member 1)
- B2M (beta-2-microglobulin)
- SEMA3A (semaphorin 3A)
- EXT1 (exostosin glycosyltransferase 1)
- PDE4D (phosphodiesterase 4D)
- PTMA (prothymosin alpha)
- HLA-B (major histocompatibility complex, class I, B)
- TPM4 (tropomyosin 4)
- IGFBP5 (insulin like growth factor binding protein 5)
- ZC3HAV1 (zinc finger CCCH-type containing, antiviral 1)
- TGFBI (transforming growth factor beta induced)
- ITGA2 (integrin subunit alpha 2)
- TIMP3 (TIMP metallopeptidase inhibitor 3)
- CALD1 (caldesmon 1)
- PKM (pyruvate kinase M1/2)
- ENO1 (enolase 1)
- KCNMA1 (potassium calcium-activated channel subfamily M alpha 1)
- STC1 (stanniocalcin 1)
- DST (dystonin)
- HLA-A (major histocompatibility complex, class I, A)
- POTEF (POTE ankyrin domain family member F)
- SEMA5A (semaphorin 5A)
- TPT1 (tumor protein, translationally-controlled 1)
- SERPINE1 (serpin family E member 1)
- NLGN1 (neuroligin 1)
- NAV1 (neuron navigator 1)
- PRSS23 (serine protease 23)
- RPL35A (ribosomal protein L35a)
- NUCKS1 (nuclear casein kinase and cyclin dependent kinase substrate 1)
- GRB10 (growth factor receptor bound protein 10)
- RPS6 (ribosomal protein S6)
- ENO2 (enolase 2)
- RPS8 (ribosomal protein S8)
- IQCJ-SCHIP1 (IQCJ-SCHIP1 readthrough)
- HSP90AA1 (heat shock protein 90 alpha family class A member 1)
- TIMP1 (TIMP metallopeptidase inhibitor 1)
- SMC4 (structural maintenance of chromosomes 4)
- GNAS (GNAS complex locus)
- TOP2A (DNA topoisomerase II alpha)
- PLAUR (plasminogen activator, urokinase receptor)
- IGF2 (insulin like growth factor 2)
- NAV3 (neuron navigator 3)
- ACTG1 (actin gamma 1)
- LOXL2 (lysyl oxidase like 2)
- TPI1 (triosephosphate isomerase 1)
- MAP1B (microtubule associated protein 1B)
- PLOD2 (procollagen-lysine,2-oxoglutarate 5-dioxygenase 2)
- MKI67 (marker of proliferation Ki-67)
- SEC61G (SEC61 translocon subunit gamma)
- MYO10 (myosin X)
- CALR (calreticulin)
- SPARC (secreted protein acidic and cysteine rich)
- ACTN4 (actinin alpha 4)
- ANTXR2 (ANTXR cell adhesion molecule 2)
- CALM1 (calmodulin 1)
- DTNA (dystrobrevin alpha)
- PSD3 (pleckstrin and Sec7 domain containing 3)
- KCNQ5 (potassium voltage-gated channel subfamily Q member 5)
- INHBA (inhibin subunit beta A)
- IGF2BP3 (insulin like growth factor 2 mRNA binding protein 3)
- MYLK (myosin light chain kinase)
- P4HB (prolyl 4-hydroxylase subunit beta)
- PGK1 (phosphoglycerate kinase 1)
- RPL37A (ribosomal protein L37a)
- LRRFIP1 (LRR binding FLII interacting protein 1)
- PMAIP1 (phorbol-12-myristate-13-acetate-induced protein 1)
- MAP4K4 (mitogen-activated protein kinase kinase kinase kinase 4)
- WSB1 (WD repeat and SOCS box containing 1)
- RPL31 (ribosomal protein L31)
- RPLP2 (ribosomal protein lateral stalk subunit P2)
- CENPF (centromere protein F)
- CCND1 (cyclin D1)
- S100A6 (S100 calcium binding protein A6)
- CKAP4 (cytoskeleton associated protein 4)
- BRIP1 (BRCA1 interacting DNA helicase 1)
- LMNA (lamin A/C)
- AGAP1 (ArfGAP with GTPase domain, ankyrin repeat and PH domain 1)
- COL5A1 (collagen type V alpha 1 chain)
- RPL23 (ribosomal protein L23)
- S100A9 (S100 calcium binding protein A9)
- LYPD6B (LY6/PLAUR domain containing 6B)
- RPS13 (ribosomal protein S13)
- RPLP1 (ribosomal protein lateral stalk subunit P1)
- HILPDA (hypoxia inducible lipid droplet associated)
- PTK2 (protein tyrosine kinase 2)
- RPS19 (ribosomal protein S19)
- EGR1 (early growth response 1)
- DCBLD2 (discoidin, CUB and LCCL domain containing 2)
- HLA-C (major histocompatibility complex, class I, C)
- CHCHD2 (coiled-coil-helix-coiled-coil-helix domain containing 2)

Set: Clobetasol propionate_H4
Clobetasol propionate perturbation in H4 cell line (Tahoe Therapeutics)
